Organism: Homo sapiens
Source: Enrichr library RNAseq Automatic GEO Signatures Human
Set type: genes differentially expressed between conditions of a GEO RNA-seq study

Up-regulated or higher (250):
AAK1, ABHD2, AC008522.1, ACTR2, ADAMTSL1, ADGRL2, ADIRF, ADTRP, AKR1B10, ALDOA, AMOTL1, ANO10, ANXA7, AP2B1, AP3M2, APCDD1L, APLP2, ARFGAP3, ARHGAP22, ARHGAP24, ARLN, ARPC1B, ARPC2, ATP5PD, B4GALNT1,
BCAP29, BLTP3B, BRK1, C12orf75, C1orf54, CA12, CALM1, CALM3, CAP1, CAPN2, CAPRIN2, CAPZA1, CARNMT1, CCND1, CD44, CD63, CD68, CDC6, CDCP1, CDK2AP1, CEP170, CFAP20DC, CHSY1, CKAP4, CLIC1,
CNIH3, COL13A1, COLGALT1, COPS6, COPZ1, COTL1, CREB3, CRELD2, CSGALNACT2, CTSB, CTSL, DCBLD2, DDIT4L, DPM3, DUSP6, E2F7, EDEM1, EFL1, EHBP1L1, EIF6, ELOVL1, ELOVL6, ERO1A, ETV5, FEN1,
FKBP11, FKBP14, FKBP1A, FMNL3, FOCAD, FOSL1, FXYD5, GALNT12, GALNT4, GAPDH, GDF11, GJC1, GLTP, GNPNAT1, GPRIN1, GSPT1, GSS, GSTO1, GTF3C6, GXYLT1, HARS1, HAS2, HECW2, HMGA1, HSP90B1,
IKBKB, ILK, ITGB1BP2, ITPRIPL2, KCNN4, KDELR3, KIF13B, KIF3B, LGALS1, LIMS1, LOXL4, LPXN, LRIG1, LRP8, LRRC8B, LRRC8C, LZTS1, MALL, MAP4K4, MCFD2, MFN2, MGAT5, MILR1, MLEC, MLKL,
MLLT11, MRAP2, MRPL17, MYEOV, NDUFS5, NES, NME1, NOMO1, NOMO2, NOTCH1, NRP1, NT5E, NTM, NUCB2, NUMB, P4HB, PAICS, PCDHGC3, PCDHGC5, PCOLCE2, PCYT1A, PDE4D, PDIA3, PDIA4, PDIA6,
PFKFB4, PGAM1, PHLDA1, PI4K2B, PKM, PLAT, PLAUR, PLIN3, PLOD3, PLP2, PPFIBP1, PPP1R7, PPP2R1B, PROCR, PSD3, PSMB2, PSMB7, PSMC3, PSMC5, PSMD1, PSMD11, PSMD13, PSMD14, PSME2, PYGB,
RAB13, RALA, RALB, RCAN1, RCN3, RECQL, RFX8, RGMB, RGS3, RIN1, RNF128, ROBO1, RP3-393P12.1, RTCA, S100A16, S100A6, SCAMP3, SCFD2, SDCCAG8, SEC13, SEC23A, SEC23B, SEC61G, SEMA3A, SH2B3,
SH3BGRL3, SH3KBP1, SLC14A1, SLC20A1, SMAGP, SMIM29, SMIM3, SMTN, SNCG, SNX7, SOX9, SPRED3, SPRY4, SPRYD3, SRD5A3, SRPRB, SSR1, STARD3NL, TIMP1, TMED9, TMEM100, TMEM106A, TMEM158, TMEM171, TMSB10,
TMX1, TNFAIP3, TOMM5, TPM3, TPMT, TRIB2, TSPAN5, TUBA1B, TUBA1C, TUBB3, TXN, UAP1, UGDH, UHRF1, UNC13A, VBP1, VEZT, VRK2, WLS, WNT5B, WWTR1, XYLT1, YKT6, YWHAQ, YWHAZ

Down-regulated or lower (250):
AARD, ABCA8, AC125232.1, ADGRA3, AJUBA, ALPK2, AMIGO1, AMOTL2, ANKRD13A, ANKRD6, ANTXR1, ANXA3, ARB2A, ASNSD1, ASS1, BBS1, BCAM, BCL2L11, BOK, BRD8, BRDT, BRWD1, C1QTNF7, CALCOCO1, CALD1,
CCDC102A, CCDC146, CCDC148, CCDC51, CD244, CDC42EP1, CDKN1B, CDKN1C, CEACAMP10, CEP63, CEP68, CEP78, CERS6, CFAP418, CLEC2D, CMAHP, CNKSR2, CNN1, CNN2, COBLL1, COL16A1, CSRP2, CTD-2561J22.2, CTIF, CTSD,
CTSF, CTSH, CYBRD1, CYP2U1, DAAM2, DAB2IP, DAPK1, DDR1, DDX47, DENND2B, DEPTOR, DIXDC1, DLEC1, DOCK11, DOK6, DSE, DYNC2H1, ECH1, ECM2, EFEMP1, EHBP1, EIF3F, EPN3, ERBB2, FAT3,
FAXDC2, FBLN1, FBXO17, FBXO32, FER, FGF9, FHOD3, FNBP4, FNIP2, FOXN3, FOXO1, GABARAPL1, GDPD5, GHR, GJA1P1, GNAI1, GPRC5A, GRAMD2B, GRK5, GSG1, GTF2IP4, HEXD, ID2, ID4, IGF1R,
IGSF10, IL16, IL1RAPL1, INHBA, INMT, INSR, ISCA1, ITLN2, KANK1, KCND3, KCNJ12, KLF11, KLHDC2, KLHL23, KLHL24, LDAF1, LDB1, LMCD1, LMOD1, LMTK2, LTBP4, LYPD6, MAF1, MAMLD1, MBP,
MCU, MFAP4, MID1, MN1, MPLKIP, MTURN, MXI1, NATD1, NEURL1B, NEXN, NFYB, NOG, NPAS3, NUAK1, NUMA1, OBSCN, OBSL1, OMG, OPN3, OTUD1, PAIP2B, PARD3B, PBXIP1, PCDHA3, PCMTD1,
PCMTD2, PDE5A, PDK2, PHF10, PIM1, PKD2, PKDCC, PLD1, PLGLB1, PLXNB1, PPM1D, PRDM11, PRELP, PTCH1, PTK2B, PTPN21, PTPRU, RAB11FIP2, RAD1, RAD21, RBMS3, RDH10, RGPD3, RHOBTB1, RHOBTB3,
RIC1, RNF103, RNF144B, ROR1, RP11-1023L17.1, RP11-213G2.3, RP11-443F16.1, RP11-49C9.2, SAMD12, SAMTOR, SCAF11, SCO1, SEMA3B, SEMA5A, SEPTIN7, SERAC1, SERPINA3, SESTD1, SFRP4, SH2D4A, SKP2, SLC12A1, SLC1A7, SLC25A27, SLC25A36,
SLC27A1, SLC38A4, SLC40A1, SLC46A3, SLCO3A1, SLIT3, SPTB, ST6GALNAC5, STARD5, STON1, SULF2, SYNPO2, TCF7L2, TCP11L2, TDRD6, TEAD1, TGM1, THSD7B, TMPO, TNNC1, TRAPPC6A, TRPM3, TTBK2, TTC28, TUFT1,
TXNDC16, TXNRD1, TYSND1, UBE2E2, ULK2, UNC93B1, USP30, VEGFD, VGLL3, VGLL4, VSIR, VTN, WDR19, WEE1, WNT2B, WTIP, YPEL3, ZBTB44, ZCWPW1, ZDHHC17, ZNF33B, ZNF37BP, ZNF483, ZNF853, ZSCAN31

Gene list: Lncrnas Involved Vascular Smooth GSE69637 3
Study: GSE69637
